# LJP008 A375 24H-CGP-60474-0.12

Organism: Homo sapiens
Source: Enrichr library LINCS L1000 Chem Pert
Set type: genes differentially expressed after treatment with a drug or compound
Resource: https://clue.io/

Up-regulated or higher (175):
GADD45B, IDS, NR2F1, SMYD3, OPHN1, GDF15, GEM, RAMP1, IFITM1, TYROBP, TSPAN7, IRF8, CCN1, RGS10, GPRASP1, TFPI2, PTN, SELENOP, H1-2, FZD6, ADCY1, CLU, CCL8, SERPINB2, GUCY1A1,
PRKACB, KCNJ2, UQCRQ, PAMR1, TCEAL9, WNT5A, SLC1A2, PDZD2, CD93, LDB2, CLGN, ZNF451, EEF1A2, ZSCAN18, MEIS1, BHLHE40, COL6A3, LOX, G0S2, CLDN7, MZT2B, CD52, IFI44, TIPARP, DUSP14,
MINDY1, TFF3, SPARCL1, CCDC85B, GPX1, CDKN1C, ICAM3, CYFIP2, BEX4, TGFB1, LY86, GPM6A, IL6, NR4A3, SORD, TSPAN13, ATF3, PELI2, CD47, STC2, HEG1, H2BC12L, SIK1, APOLD1, CXCR4,
PDK4, GUK1, WLS, AP3S1, DLX2, RPS4Y1, EMP1, ARAP2, PTGS1, EGR3, REG1A, RBP1, CD1C, PRKCB, MAFB, BANK1, CDH6, SLC6A1, MSRA, ORAI2, CPVL, C2CD2L, MN1, LMO3, IFIT1,
CDH11, SLC1A3, LSR, BASP1, GHR, DST, SAT1, ISG15, PLPPR4, HLA-DPA1, TCF4, STC1, TSPAN1, COLEC12, SFTPA2, MAGEB2, MYC, FCER1G, SHTN1, RGS16, LYN, CTSZ, IGFBP3, AQP1, DIO2,
ANKRD10, HMGN5, H4C8, CDKN1A, ADAMTS1, EGR1, EGR2, LAMP5, BHLHE41, UCP2, SLC16A6, MS4A6A, NR4A1, CXCL13, CAMK2N1, C3, MS4A1, TMSB15A, PDE8B, PRKAR2B, CCN2, CST3, ITM2A, ATP1A2, RGS5,
HLA-DMB, MAP1B, C1orf54, PLXDC1, FOXF1, NR4A2, TPGS2, FOSB, SCD5, H2BC12, SPRY1, P4HTM, CCL21, VAV3, ELOVL5, GALNT12, SHC1, F3, DDAH1, GUCY1B1, MXRA7, NRGN, FOLR1, ADH1B, MZT2A

Down-regulated or lower (82):
- ACSL1 (acyl-CoA synthetase long chain family member 1)
- ADAM10 (ADAM metallopeptidase domain 10)
- ATP11B (ATPase phospholipid transporting 11B (putative))
- ATP1B1 (ATPase Na+/K+ transporting subunit beta 1)
- BTG1 (BTG anti-proliferation factor 1)
- C2CD5 (C2 calcium dependent domain containing 5)
- CCNA2 (cyclin A2)
- CCNB2 (cyclin B2)
- CD24 (CD24 molecule)
- CD58 (CD58 molecule)
- CDC20 (cell division cycle 20)
- CDC25B (cell division cycle 25B)
- CEACAM1 (CEA cell adhesion molecule 1)
- CEACAM5 (CEA cell adhesion molecule 5)
- CHEK2 (checkpoint kinase 2)
- COMP (cartilage oligomeric matrix protein)
- CTBP2 (C-terminal binding protein 2)
- CYP3A5 (cytochrome P450 family 3 subfamily A member 5)
- DIPK1A (divergent protein kinase domain 1A)
- DNAJB1 (DnaJ heat shock protein family (Hsp40) member B1)
- FASTKD5 (FASTK mitochondrial RNA regulator 5)
- FERMT1 (FERM domain containing kindlin 1)
- FGB (fibrinogen beta chain)
- FGG (fibrinogen gamma chain)
- GPX2 (glutathione peroxidase 2)
- HK1 (hexokinase 1)
- HOXC10 (homeobox C10)
- HPGD (15-hydroxyprostaglandin dehydrogenase)
- HSPA8 (heat shock protein family A (Hsp70) member 8)
- IGFBP4 (insulin like growth factor binding protein 4)
- IGL (immunoglobulin lambda locus)
- IL1R2 (interleukin 1 receptor type 2)
- JCHAIN (joining chain of multimeric IgA and IgM)
- KRT14 (keratin 14)
- LAMB1 (laminin subunit beta 1)
- LMCD1 (LIM and cysteine rich domains 1)
- LSM14A (LSM14A mRNA processing body assembly factor)
- MBNL2 (muscleblind like splicing regulator 2)
- MKKS (MKKS centrosomal shuttling protein)
- NOP56 (NOP56 ribonucleoprotein)
- NRN1 (neuritin 1)
- PACSIN2 (protein kinase C and casein kinase substrate in neurons 2)
- PAPSS2 (3'-phosphoadenosine 5'-phosphosulfate synthase 2)
- PCNA (proliferating cell nuclear antigen)
- PLIN2 (perilipin 2)
- PLK1 (polo like kinase 1)
- PNP (purine nucleoside phosphorylase)
- POLE2 (DNA polymerase epsilon 2, accessory subunit)
- POSTN (periostin)
- PSMG1 (proteasome assembly chaperone 1)
- PTPN12 (protein tyrosine phosphatase non-receptor type 12)
- RNPS1 (RNA binding protein with serine rich domain 1)
- S100A7 (S100 calcium binding protein A7)
- S100A8 (S100 calcium binding protein A8)
- SCRG1 (stimulator of chondrogenesis 1)
- SDC1 (syndecan 1)
- SEMA3C (semaphorin 3C)
- SERPINE2 (serpin family E member 2)
- SHB (SH2 domain containing adaptor protein B)
- SLC12A2 (solute carrier family 12 member 2)
- SLC2A5 (solute carrier family 2 member 5)
- SNRPB (small nuclear ribonucleoprotein polypeptides B and B1)
- SPINK1 (serine peptidase inhibitor Kazal type 1)
- SYNCRIP (synaptotagmin binding cytoplasmic RNA interacting protein)
- THAP11 (THAP domain containing 11)
- TLR4 (toll like receptor 4)
- TMEM97 (transmembrane protein 97)
- TMPO (thymopoietin)
- TMX4 (thioredoxin related transmembrane protein 4)
- TOP2A (DNA topoisomerase II alpha)
- TUBB3 (tubulin beta 3 class III)
- TUBB4B (tubulin beta 4B class IVb)
- TXLNA (taxilin alpha)
- TYRP1 (tyrosinase related protein 1)
- UBE2C (ubiquitin conjugating enzyme E2 C)
- UNG (uracil DNA glycosylase)
- VCAN (versican)
- VDAC1 (voltage dependent anion channel 1)
- VGLL4 (vestigial like family member 4)
- ZBED5 (zinc finger BED-type containing 5)
- ZDHHC6 (zDHHC palmitoyltransferase 6)
- ZMYM2 (zinc finger MYM-type containing 2)
